Gene set: MCF7 2-METHOXYESTRADIOL 1ΜM 24H
Species: Homo sapiens
Database: Enrichr library Sciplex Drug Perturbation Signatures 2025
Set type: genes differentially expressed after treatment with a drug or compound
Resource: https://jaspar.elixir.no/

Up-regulated or higher (496):
ABCA3, ABHD12, ABHD2, ABL2, ACAP2, ACTN1, ACTN4, ACTR2, ADNP, ADRM1, AFF1, AFG2A, ALCAM, AMFR, AMIGO2, AMZ1, ANKRD13D, AP3B1, APOD, APRT, ARF6, ARFGEF2, ARHGAP35, ARHGEF12, ARID5B,
ARMC7, ATAD2B, ATF7IP, ATP11C, ATP5F1E, ATP6V0D1, ATRN, ATRX, AURKA, BAZ2A, BCAP31, BCL2, BLTP2, BMP2K, BMS1, BRD4, BSG, CA12, CAAP1, CADM1, CALM2, CAMKMT, CAMSAP2, CAND1, CAPN8,
CAPZA1, CCDC137, CCDC47, CCND1, CCND3, CCSER1, CD151, CD59, CD63, CDC25C, CDC27, CDC37, CDC73, CDK17, CDKAL1, CDPF1, CELF1, CELSR2, CEMIP2, CENPB, CHD8, CHSY1, CHTF8, CLDN4, CLEC16A,
CLIC4, CLN8, CLOCK, CLTC, CNOT1, CNOT10, COL21A1, COPE, COX6C, CSE1L, CST3, CTBP2, CTCF, CTSD, CUEDC1, CUL2, CXCL12, CXXC5, CYB5B, DCPH1, DCTPP1, DDB2, DDHD1, DEPTOR, DESI2,
DHCR7, DHX9, DICER1, DIS3L, DNMBP, DNMT1, DSPP, DTNA, DYNC1H1, DYNC1LI2, ECHDC2, EEF1A2, EHMT2, EIF2AK2, EIF3E, EIF4G3, EIF5, ELOF1, ELP2, EMB, EMP2, EPHA6, EPN1, EPS15L1, ERG28,
ESRRG, EZH2, FAM13B, FAM234A, FDFT1, FHIT, FKBP4, FLNA, FLNB, FMN1, FOXK2, FRK, FRMD5, FXYD3, GABPB1, GCLC, GDE1, GFPT1, GGPS1, GLCCI1, GNAS, GNB1, GNGT1, GNS, GOLM2,
GPBP1, GPHN, GPR137C, GREB1, GRHL2, GRINA, GSPT1, H1-10, H2BC15, HADHA, HADHB, HDLBP, HECTD4, HECW2, HERC4, HIF1A, HIPK1, HIVEP3, HNRNPL, HNRNPUL1, HSD17B4, HSP90AA1, HSPA8, HSPB1, HSPD1,
HSPH1, HUWE1, IDE, IFI27, IFI6, IFNAR1, IGF1R, IGFBP4, IGSF1, INPP4B, INTS1, INTS7, ISG15, ITPRID2, ITSN2, JMJD1C, JMY, KCNK6, KDM4B, KDM6A, KIDINS220, KIF21A, KIF2A, KMT2A, KMT2E,
KPNA4, KPNA6, KRT19, KRT8, KTN1, LAGE3, LAMTOR1, LARGE1, LARP4B, LDHA, LGALS3, LGALS3BP, LGR4, LLGL2, LMNA, LMX1B, LOC112694756, LPCAT1, LPP, LRP10, LRRC58, LRRC59, LRSAM1, LSG1, LUC7L,
LURAP1L, MACF1, MACROD2, MAGI3, MAP2K7, MAP3K11, MAP3K13, MAP4K3, MAPK14, MAPK6, MAPK8, MARCHF7, MARK2, MAST2, MAZ, MBNL1, MDM2, MED13, METAP2, MFN1, MGP, MLPH, MRPL41, MRPS21, MSI2,
MTF2, MVD, MYBL1, MYL12B, MYL6, MYO5C, MYOF, MZT2A, NAALADL2, NALF1, NAP1L1, NAT8, NCAM2, NCKAP5, NCOA1, NCOR2, NDUFS6, NDUFV3, NECTIN2, NEK1, NFAT5, NFE2L1, NHERF1, NHSL1, NINJ1,
NINL, NIPAL3, NONO, NOS1AP, NPY1R, NR6A1, NRCAM, NRIP1, NSDHL, NSMCE2, NTN1, NUP188, OAZ1, OLA1, PAPOLA, PAPSS2, PARP4, PATJ, PBX1, PBX3, PCED1B, PCNX1, PCYOX1, PDZRN3, PERP,
PGPEP1, PGR, PHB1, PHF21A, PHIP, PHLDA3, PIP4K2A, PIP5K1A, PITPNA, PKIB, PKM, PKN2, PKP4, PLD3, PLEKHA6, PPDPF, PPM1D, PPM1E, PPP2R5E, PPP6R3, PQBP1, PRC1, PRDM6, PRKCA, PRKDC,
PRLR, PRMT1, PRRC2C, PRSS23, PSMC3, PSMD1, PSME1, PSPC1, PTBP1, PTPN11, PUM2, QPRT, QRICH1, R3HDM1, RAB31, RAB5A, RABEP1, RABGAP1, RAD51B, RASSF8, RBBP6, RBFOX2, RBM6, RBPJ, RC3H1,
REV3L, RHBDD2, RHOA, RHOBTB3, RHOC, RICTOR, RNF115, ROCK1, ROCK2, RPLP1, RPS11, RPS15, RPS27L, RPS29, RPS3, RPS6KB1, RSL1D1, RSU1, RTN3, RTN4, RUVBL2, S100A10, S100A11, SAMD1, SCAMP2,
SCAP, SCARB1, SCD, SCFD2, SCGB1D1, SEC11A, SELENOI, SENP2, SERF2, SETD5, SETD7, SF3B1, SFXN2, SGK3, SHISA5, SHOC2, SIAH2, SIK3, SIPA1L1, SIPA1L3, SLC19A2, SLC25A2, SLC25A29, SLC27A4, SLC30A5,
SLC31A1, SLC38A2, SLC39A6, SLC52A2, SMIM44, SNF8, SNRPB, SNX13, SNX29, SOCS5, SPAG9, SPATA7, SPDEF, SPINT2, SPSB1, SRGAP1, SRPK1, SRPK2, SS18, ST3GAL2, ST6GALNAC2, STAT6, STIL, STK38, STT3B,
SUCO, SULF2, SUMF2, SUPT3H, SVIL, SYMPK, TANC2, TAPBP, TASOR2, TBC1D5, TBL1XR1, TCF25, TET2, TFAP2A, TFF1, TIAM1, TLK2, TM9SF3, TMBIM6, TMED3, TMED4, TMEM164, TMEM184A, TMEM64, TMOD3,
TMPRSS4, TMSB10, TNPO1, TNRC18, TOB1, TOM1L2, TOP1, TPD52L1, TPGS1, TRAFD1, TRAM1, TRIM26, TRPS1, TSC22D2, TUBA1A, TUBA1B, TULP4, TXNIP, UBA52, UBE2D2, UBE2H, UBL4A, UBXN7, UGCG, UGDH,
ULK1, ULK4, USP54, UST, VCP, VEZF1, VPS72, WDFY3, WDR37, WNK1, WWP1, YAP1, YTHDF3, YWHAQ, ZBTB11, ZBTB38, ZDHHC9, ZFR, ZMYM4, ZNF516, ZNRF1

Down-regulated or lower (500):
ABCC5, ABLIM1, ACACA, ADAMTS19, ADCY1, ADD1, ADGRG6, ADIPOR2, AGAP1, AGR2, AGR3, AHCYL2, AHNAK, AKAP13, AKAP9, ALMS1, ANK3, ANKRD28, ANKS1A, ANO10, AOPEP, APBB2, APMAP, APP, ARB2A,
ARHGAP17, ARID4B, ARL6IP1, ARSD, ASAP1, ASAP2, ASCC2, ASH1L, ATG7, ATN1, ATP13A3, ATP1A4, ATP2B1, ATP9A, ATRNL1, ATXN1, ATXN2, ATXN7L1, AURKAIP1, B4GALT1, BARD1, BASP1, BAZ1A, BAZ2B, BBS9,
BCAS3, BCL7A, BCL9L, BCLAF1, BMP7, BMPR2, BPTF, BRCA2, BRIP1, BRWD1, BTBD7, BTBD9, BUB3, BUD23, CACNG4, CALCR, CAMK1D, CAP1, CARM1, CATSPER2, CBFA2T2, CBX1, CCAR1, CD276, CDYL,
CELSR1, CENPE, CENPF, CEP89, CHD4, CHD6, CHD7, CLIP1, CMTM8, CNKSR3, CNTRL, COBLL1, COMMD1, COMMD10, COX19, CPT1A, CRADD, CRYBG1, CSDE1, CSNK2A2, CSTPP1, CTNND2, CTTNBP2NL, CUL3, CUX1,
CYRIB, DAAM1, DAB2IP, DCAF10, DCAF16, DCAF7, DCDC2, DCP2, DCTN4, DDAH1, DDOST, DDX1, DDX5, DDX6, DEK, DENND1A, DGKH, DHDDS, DIP2B, DLG5, DLGAP4, DNAH14, DNAJC1, DNAJC22, DNM2,
DNPEP, DOCK1, DOCK4, DOCK5, DSCAM, DYNC2H1, EDF1, EEF1B2, EEF2, EGFL7, EHMT1, EIF3M, EIPR1, EMCN, ENO1, ENSA, EPB41L5, EPS15, ERBB3, ERBB4, ESR1, ESRP1, EVL, EXOC4, EXOC6B,
EZR, FAF1, FAF2, FAM174B, FAM204A, FASTKD4, FBXL17, FBXL18, FBXL20, FBXW7, FGF13, FKBP5, FLOT1, FNBP1, FNBP1L, FNDC3A, FOXJ3, FOXO1, FOXP1, FRYL, FUT8, FZD6, GABPB2, GALNT10, GAREM1,
GFRA1, GLG1, GLRA3, GLYR1, GNA14, GNAQ, GOLGA2, GOLGB1, GOLPH3L, GPATCH8, GPC6, GPRC5A, GSE1, GTF2IRD1, GTF2IRD2B, HACD2, HEATR6, HELZ2, HID1, HMCN1, HMGB1, HNRNPC, HNRNPF, HNRNPLL, ICA1,
IER3, IGFBP5, INTS8, IQANK1, IQGAP1, IRS1, ITGAV, ITGB1, ITGB4, ITGB5, JARID2, KDELR1, KDM2B, KIAA1671, KIF13A, KNTC1, LAMC1, LDLRAD4, LNPEP, LONP2, LRBA, LRMDA, LRP11, LRP1B, LUC7L3,
LYPD6B, MACC1, MACROD1, MAPK1, MAPK9, MBTPS1, MCM3, MCM9, MECP2, MED13L, MED27, MGA, MGMT, MICU1, MIS18BP1, MLLT3, MPP7, MROH1, MRTFA, MTDH, MTHFD1L, MTR, MTREX, MUC5B, MYO10,
MYO1B, MYO1E, MYO5A, N4BP3, NAV1, NBEA, NCOA2, NCOA3, NDUFS1, NEK7, NFIB, NFX1, NKAIN1, NMD3, NPC1, NPNT, NR2F2, NR4A1, NUBP2, OGA, ORC5, OSBPL10, OSBPL1A, PABPC1, PARD3,
PARD6B, PAWR, PCCA, PCDH7, PCM1, PCSK6, PDE8A, PDLIM7, PDSS2, PFKFB3, PFKP, PHF14, PHGDH, PHLPP1, PIEZO1, PIK3C2A, PITPNB, PLEKHF2, PMEPA1, POLE2, POLR1A, POLR2A, PPFIA1, PPIG, PPP1R12B,
PPP3CA, PRAG1, PREX1, PRKCE, PRKCSH, PRKD2, PRPF19, PRPF6, PRRC2B, PSD3, PSEN1, PSMD6, PTPRA, PTPRG, PTPRJ, PTPRK, PTRH2, PUM1, QKI, R3HCC1L, R3HDM2, RAB11FIP1, RAB22A, RAB30, RAB3GAP2,
RABGAP1L, RABL6, RALGDS, RANBP17, RANBP2, RB1CC1, RBM17, RBM23, RBM3, RBM39, RBM47, RBM8A, RCC1, REV1, RFX7, RHPN2, RIN2, RMND5B, RNASE1, RNASEK, RNF130, RNF149, RPL10A, RPL12, RPL23A,
RPL27A, RPL3, RPL30, RPL35, RPL35A, RPL37A, RPL6, RPL7, RPL7A, RPN2, RPRD2, RPS12, RPS17, RPS2, RPS21, RPS24, RPS6, RPS6KA5, RPS9, RPSA, RSF1, RSRC2, RTN4RL1, RUNX1, SACK1B,
SACK1H, SAMD12, SAP30BP, SASH1, SCMH1, SCUBE2, SEMA3C, SEMA3E, SENP5, SEPTIN7, SEPTIN9, SET, SETDB1, SGCG, SHANK2, SHISA9, SHLD2, SHROOM2, SIDT1, SIL1, SKIL, SLC11A2, SLC12A2, SLC25A25, SLC35E1,
SLC7A2, SLX4IP, SMG1, SMIM14, SMURF1, SMYD3, SND1, SOS1, SPG7, SPICE1, SPIRE1, SPPL3, SPTLC2, SRBD1, SRSF1, SSB, SSR4, ST3GAL1, STC2, STK24, STK39, STX8, SYNE2, SYT12, SYTL2,
TAF1D, TASP1, TBC1D9, TBK1, TBL1X, TCF7L2, TFDP2, THADA, THBS1, THSD4, TLK1, TLN2, TMCC1, TMEM150C, TMEM183A, TMTC2, TNKS, TOP2B, TOP6BL, TPI1, TPM4, TPR, TPST1, TPT1, TRA2B,
TRAPPC9, TRIM33, TRIM37, TRIM44, TRIP11, TRUB2, TSPAN15, TTC17, TTLL10, TUFM, UBA2, UBE2G1, UBE2Z, UBR3, UBR4, UBR5, UIMC1, USP25, USP32, USP8, VAPB, VCL, VDAC2, VMP1, VPS13A,
VPS13B, VPS54, WAPL, WDPCP, WEE1, WWC1, WWC2, WWOX, XIAP, XPO5, YIPF4, YWHAZ, ZER1, ZFC3H1, ZFP36L2, ZKSCAN1, ZMIZ1, ZNF217, ZNF292, ZNF367, ZNF638, ZNF710, ZNF791, ZRANB3, ZZZ3
